# CRCGN015_HEPG2_48H:A19

Organism: Homo sapiens
Source: Harmonizome dataset Carcinogenome Chemical Perturbation Carcinogenicity Signatures
Set type: small molecule perturbation
Association: gene-small molecule perturbation associations by differential expression of gene following small molecule perturbation
Measurement: gene expression by L1000 assay

n-[4-(5-nitro-2-furyl)-2-thiazo?lyl]formamide 98.33 um perturbation at 48 h in HEPG2 (Carcinogenome)

Increased expression (15):
- DNAJB2 (DnaJ heat shock protein family (Hsp40) member B2)
- PRR15L (proline rich 15 like)
- ANO10 (anoctamin 10)
- UPF3B (UPF3B regulator of nonsense mediated mRNA decay)
- TNIP1 (TNFAIP3 interacting protein 1)
- BCS1L (BCS1 ubiquinol-cytochrome c reductase complex chaperone)
- IER3 (immediate early response 3)
- KEAP1 (kelch like ECH associated protein 1)
- RPAP1 (RNA polymerase II associated protein 1)
- UGDH (UDP-glucose 6-dehydrogenase)
- RUVBL1 (RuvB like AAA ATPase 1)
- ABHD4 (abhydrolase domain containing 4, N-acyl phospholipase B)
- TMEM39A (transmembrane protein 39A)
- ABCB6 (ATP binding cassette subfamily B member 6 (LAN blood group))
- REEP4 (receptor accessory protein 4)

Decreased expression (26):
CXADR, LYPLA1, CERT1, TMBIM4, ZBTB38, UBE2W, OSBPL8, DENND4C, RB1CC1, IGFBP7, BBX, ATF6, SREK1IP1, CDK19, OSTM1, ZBTB35, HSPD1, BPHL, TNFSF10, NFKBIE, BNIP3L, PCYOX1, CCNB1, PYGL, BCAP29,
TM9SF2
